Set: Cytarabine_NCI-H23
Species: Homo sapiens
Database: Harmonizome dataset Tahoe Therapeutics Tahoe 100M Perturbation Atlas
Description: Cytarabine perturbation in NCI-H23 cell line (Tahoe Therapeutics)
Set type: drug perturbation
Association: gene-drug perturbation associations by differential expression of gene following drug perturbation
Measurement: gene expression by RNA-seq

Increased expression (100):
AKAP12, PRKDC, STAT3, OGA, BIRC2, EEF2, KPNB1, ANKRD36, ERRFI1, DIAPH3, EIF1, ANKRD36C, SET, HSPD1, PHF20, VIM, AHNAK, WSB1, AFF3, NAP1L1, HSPA5, NCKAP1, XPOT, NUP58, ARID4B,
KCNMA1, SMAD3, RAP1A, EPRS1, SYNE2, ITPR2, PNISR, PTPN11, PA2G4, HIF1A, DCUN1D4, SINHCAF, MELK, P4HA1, RPL4, RABGAP1L, AFTPH, FAM199X, TFG, TAS2R14, BAIAP2L1, TMEM165, FAM168A, AKAP10, PRKD3,
KIF13A, PGK1, PTBP3, RPRD2, USP37, SPATS2, CGAS, UBE2H, GOLPH3, UBA6, IPO5, TMEM41B, MAP4K5, ARGLU1, USP34, PRELID2, PHF21A, DNAJC5, CSE1L, CPNE8, SEC61A1, ITGA2, KRT8, CPSF6, WRN,
TOP6BL, MNAT1, PDIA6, TPM2, PALS2, HDGF, SSH2, NUP153, PREPL, ADAM17, ANKRD10, RPL37A, RSL1D1, DAPK3, TMEM123, CTTN, TRPM7, PHIP, NFE2L1, ATP13A3, UGCG, ARB2A, PTPN2, FGD6, MED14

Decreased expression (100):
- EGR1 (early growth response 1)
- YBX3 (Y-box binding protein 3)
- TFPI2 (tissue factor pathway inhibitor 2)
- MCL1 (MCL1 apoptosis regulator, BCL2 family member)
- PDE4D (phosphodiesterase 4D)
- HNRNPA2B1 (heterogeneous nuclear ribonucleoprotein A2/B1)
- BRD2 (bromodomain containing 2)
- POLR2A (RNA polymerase II subunit A)
- TPI1 (triosephosphate isomerase 1)
- YBX1 (Y-box binding protein 1)
- TMSB10 (thymosin beta 10)
- NABP1 (nucleic acid binding protein 1)
- TXNRD1 (thioredoxin reductase 1)
- GRAMD1B (GRAM domain containing 1B)
- HSP90AA1 (heat shock protein 90 alpha family class A member 1)
- DDX5 (DEAD-box helicase 5)
- GAPDH (glyceraldehyde-3-phosphate dehydrogenase)
- CALM2 (calmodulin 2)
- SHC1 (SHC adaptor protein 1)
- ELL2 (elongation factor for RNA polymerase II 2)
- DNAJA1 (DnaJ heat shock protein family (Hsp40) member A1)
- KTN1 (kinectin 1)
- WNK1 (WNK lysine deficient protein kinase 1)
- EIF4G2 (eukaryotic translation initiation factor 4 gamma 2)
- KPNA4 (karyopherin subunit alpha 4)
- LOC112694756 (uncharaterized LOC112694756)
- CENPF (centromere protein F)
- ATP5F1B (ATP synthase F1 subunit beta)
- AGAP1 (ArfGAP with GTPase domain, ankyrin repeat and PH domain 1)
- ADAR (adenosine deaminase RNA specific)
- BSG (basigin (Ok blood group))
- CLTC (clathrin heavy chain)
- CSNK1A1 (casein kinase 1 alpha 1)
- POTEF (POTE ankyrin domain family member F)
- PRRC2B (proline rich coiled-coil 2B)
- SRRM2 (serine/arginine repetitive matrix 2)
- PCBP2 (poly(rC) binding protein 2)
- PFN1 (profilin 1)
- EIF2AK2 (eukaryotic translation initiation factor 2 alpha kinase 2)
- ITGB1 (integrin subunit beta 1)
- TMBIM6 (transmembrane BAX inhibitor motif containing 6)
- NPM1 (nucleophosmin 1)
- NIPBL (NIPBL cohesin loading factor)
- HSPA8 (heat shock protein family A (Hsp70) member 8)
- P4HB (prolyl 4-hydroxylase subunit beta)
- HNRNPA1 (heterogeneous nuclear ribonucleoprotein A1)
- SCD (stearoyl-CoA desaturase)
- EEF1G (eukaryotic translation elongation factor 1 gamma)
- RAB7A (RAB7A, member RAS oncogene family)
- GOLGB1 (golgin B1)
- PHF3 (PHD finger protein 3)
- NLGN1 (neuroligin 1)
- HDLBP (high density lipoprotein binding protein)
- BPTF (bromodomain PHD finger transcription factor)
- ATP11A (ATPase phospholipid transporting 11A)
- WNT2B (Wnt family member 2B)
- HNRNPC (heterogeneous nuclear ribonucleoprotein C)
- PRRC2A (proline rich coiled-coil 2A)
- ATP1B3 (ATPase Na+/K+ transporting subunit beta 3)
- SFPQ (splicing factor proline and glutamine rich)
- ZSWIM6 (zinc finger SWIM-type containing 6)
- IGF1R (insulin like growth factor 1 receptor)
- CMIP (c-Maf inducing protein)
- MYH9 (myosin heavy chain 9)
- TAOK1 (TAO kinase 1)
- INTS6 (integrator complex subunit 6)
- EP400 (E1A binding protein p400)
- MEF2D (myocyte enhancer factor 2D)
- EIF4A1 (eukaryotic translation initiation factor 4A1)
- SLC2A3 (solute carrier family 2 member 3)
- ZNF644 (zinc finger protein 644)
- PYGL (glycogen phosphorylase L)
- GPHN (gephyrin)
- RPS2 (ribosomal protein S2)
- PHLDA1 (pleckstrin homology like domain family A member 1)
- PER1 (period circadian regulator 1)
- NFAT5 (nuclear factor of activated T cells 5)
- RBM39 (RNA binding motif protein 39)
- TAPBP (TAP binding protein)
- RPLP1 (ribosomal protein lateral stalk subunit P1)
- ACTG1 (actin gamma 1)
- ASXL2 (ASXL transcriptional regulator 2)
- DDX17 (DEAD-box helicase 17)
- ACTN1 (actinin alpha 1)
- CDK17 (cyclin dependent kinase 17)
- KRT18 (keratin 18)
- FOS (Fos proto-oncogene, AP-1 transcription factor subunit)
- ATRX (ATRX chromatin remodeler)
- UBE2D3 (ubiquitin conjugating enzyme E2 D3)
- MDGA2 (MAM domain containing glycosylphosphatidylinositol anchor 2)
- RPL38 (ribosomal protein L38)
- PKM (pyruvate kinase M1/2)
- RPL3 (ribosomal protein L3)
- JMJD1C (jumonji domain containing 1C)
- RTN4 (reticulon 4)
- GSE1 (Gse1 coiled-coil protein)
- DCAF8 (DDB1 and CUL4 associated factor 8)
- NR4A1 (nuclear receptor subfamily 4 group A member 1)
- LRRC23 (leucine rich repeat containing 23)
- KDM6B (lysine demethylase 6B)
